Gene set: S100A12
Species: Homo sapiens
Database: Harmonizome dataset LINCS L1000 CMAP CRISPR Knockout Consensus Signatures
Description: S100 calcium binding protein A12. The protein encoded by this gene is a member of the S100 family of proteins containing 2 EF-hand calcium-binding motifs. S100 proteins are localized in the cytoplasm and/or nucleus of a wide range of cells, and involved in the regulation of a number of cellular processes such as cell cycle progression and differentiation. S100 genes include at least 13 members which are located as a cluster on chromosome 1q21. This protein is proposed to be involved in specific calcium-dependent signal transduction pathways and its regulatory effect on cytoskeletal components may modulate various neutrophil activities. The protein includes an antimicrobial peptide which has antibacterial activity. [provided by RefSeq, Nov 2014] (NCBI Entrez Gene Database, 6283)
Link: https://ncbi.nlm.nih.gov/gene/6283
Set type: gene perturbation
Association: gene-gene associations by differential expression of gene A following perturbation of gene B
Measurement: gene expression by L1000 assay

Increased expression (250):
IKZF1, IGF2BP3, ALDH1A3, TNC, CRABP2, STK10, NPIPB3, IGFBP6, SRPX2, SELENOP, LAMB1, HEATR1, ETFB, PXDN, RPS4Y1, KRT7, ZNF589, SRPX, CXCL12, MGLL, NLGN4X, RBM26, CHRDL1, TSPAN13, TWIST1,
FGB, AHNAK2, GPM6B, DHRS3, DPY19L1, GUSBP3, TIMP4, FAM30A, OLFML3, PCOLCE, GJA1, LRRFIP1, SIRT3, CD99, ASPH, G0S2, RPL10, C7, BAALC, SMARCA1, OPN3, PDZD2, TGFBI, LCP1, DDX21,
POLR2D, ZNF83, LPIN1, PMM2, TUBB2A, CNPY3, CYP1B1, MN1, INHBB, GAP43, TNFRSF10B, ACKR1, KANK2, IFRD2, GRB7, LPCAT1, RUFY2, PMEPA1, CDCA4, SCEL, DUSP2, KDM5D, CPS1, CAV1, BCLAF1,
MEOX2, JAK1, APLP2, KMT2A, RNPS1, POLR3G, PRKD2, OGN, LGR4, GNAS, GNG11, ACTG2, DDR2, TGFBR3, SC5D, MMD, RHOH, PNN, DSP, GARS1, RNASEH1, COG7, TAF1D, SLC25A6, AKAP12,
MPPED2, NUP210, FHL1, CYB5R2, ATP2B4, IRS1, PFKP, ZFP36L2, AKR1B10, DHRS2, NRIP1, BCAT1, ATF4, HNRNPA1, SLC1A3, GOLGA8A, DNTT, ZNF160, ATP1A2, DKK1, EHHADH, ZMIZ1, ITIH5, S100B, ADH1B,
ADAM12, DNMT3B, ADA, LDB2, ABCC3, CBX5, HAUS2, SLC16A2, DKFZP586I1420, ADAT1, CDA, SRSF6, SORL1, COL4A6, SMAD3, GPC3, SCG5, CARHSP1, MBOAT7, VCL, CAV2, TMPRSS11E, ELK3, KRT81, MRPS16,
NKTR, STUB1, GAL, CD79A, PCDH8, TNFRSF1A, AKR1C2, ZDHHC6, HOPX, SON, RHCG, HACD2, TERF1, ECM1, TARDBP, ASS1, MUC16, MSL1, PLP1, PCMTD2, ZNF665, FXYD5, CYRIA, CXCL5, PAPPA,
IGF1, KLF6, SORBS1, FGG, NRN1, PIM1, FZD3, OGT, ABCA8, PLIN3, CIAPIN1, KNTC1, CHCHD7, IGFBP4, PARP4, MFNG, SNRNP70, JAM2, LAMA4, MET, ZBED2, BACE2, EIF1AY, FUS, ARHGAP4,
RAB25, ST6GAL1, GRWD1, PNISR, ANGPT1, HMGB1, CP, SRM, DBN1, GPX3, CSAD, YWHAQ, N4BP2L2, SLC25A14, ZNF721, FKBP11, PLCXD1, MFAP4, LPP, LUC7L3, USP24, TP53I3, MCAM, TSEN2, PSD3,
PLK1, SKAP2, CHGB, TUBB2B, MDK, VDAC2, ARGLU1, PAX5, RCAN1, HMGN1, PLCG2, CALB1, NUCLEOLIN, CDO1, LYVE1, PLAG1, NID2, CCNF, RBM39, CPE, SAR1A, GSTT1, STK26, KLK13, MFAP5

Decreased expression (249):
CD9, CHP1, PAK1, LSM5, DACH1, MICAL2, JAG1, JCHAIN, CA2, TFF3, TLR4, LTF, MS4A3, MNAT1, CPA3, HBD, LGALS1, FCER1G, CST3, NRGN, TXNDC9, PLA1A, LGALS13, PCSK6, AAMDC,
IFI6, SLC44A4, COG2, FXYD3, RHOB, BEX1, OLFM4, TCN1, CLNS1A, SLC3A1, MYB, NIBAN1, PIGR, DNAJA3, DMBT1, NUSAP1, CCP110, MAOA, ENC1, RXRA, SGK1, IGFBP2, TOB1, GSTA1, MGAM,
CACNA2D2, CLC, AHSP, TPSAB1, MT1F, LGALS2, QSOX1, FAM171A1, APOBEC3B, KCTD14, CXCL9, SAMSN1, CYBB, SCARB2, ZBTB18, TNFSF10, SERPINI1, KLF5, SLC6A8, TMEM87A, TCEAL9, RNASE1, ALCAM, POSTN, TSPAN1,
MPO, LY96, APOBEC3G, EHF, UVRAG, RELB, CXCL10, THAP12, RCBTB2, RNF19B, RTP4, CALML4, CSF2RB, LST1, TMEM158, MMP7, SVIL, CCR2, KRT20, GBE1, ITGAE, PLIN2, TPPP3, GADD45G, SLC31A2,
NAT1, RAB38, PRKAR2B, GALC, MERTK, PRG2, GASK1B, NANS, GALNT1, FCER1A, KRT5, OTULINL, FABP1, PTPRO, ACSM3, NRIP3, GUCY2C, SLC27A2, GALNT3, GCH1, NEDD9, ALDH1A1, IFIT1, TOR4A, BPI,
ENTPD1, BIK, SPINK4, CD52, STK38L, IKBKE, GPX2, MAGED1, BTG2, C1orf54, PTP4A1, CAPN3, RAB32, LRRC17, XK, PCLAF, H2BC12, IFIH1, ADAM9, GPA33, CREBL2, GATA6, TOX3, PARM1, CLEC5A,
COX7B, TRPV2, PITX3, BEX3, ALAS2, CFB, SRGN, CFP, FRY, SOX9, CKS2, TNFAIP3, CYB5R1, KIF5B, NPL, MSMB, CMAHP, WASHC3, LYZ, RAB4A, STAP2, AKR1C3, MMP12, PLAAT3, TSPAN8,
S100A4, RNASE6, STXBP2, ELF5, ATP2B1, TSPAN12, SLC26A2, ACP5, TAPBPL, SMPDL3A, IFI30, TCEAL1, WFDC2, SLC35D2, NR2F2, DDAH1, PLEKHB1, LGALS3, TRIM8, PTPN3, NDUFB1, EFHC2, MYLIP, AGT, ASCL1,
KCNQ1, RAP2A, TBX3, PDGFC, STX3, EXPH5, RPS6KA5, BTBD1, BIRC3, BAMBI, TMCC2, TNNT1, COMMD8, NR4A2, LDB3, CXCL11, BTG1, HBB, BPIFA1, XIC, MB, EPHX1, TBC1D4, TSNAX, PMP22,
RGS4, TLR3, GCK, ZNF189, VAPA, PSMB7, NINJ2, ACAT2, CRYM, MSLN, ARID4A, ATP5MJ, MYCL, MRPL48, LDLRAD4, CD74, CTSH, FOLR1, PIK3CB, IL7R, ABLIM1, ST18, MAPK1, NEO1
